CRCGN014_HEPG2_24H:I06
Homo sapiens, Harmonizome dataset Carcinogenome Chemical Perturbation Carcinogenicity Signatures

ITE 20.96 um perturbation at 24 h in HEPG2 (Carcinogenome)

Set type: small molecule perturbation
Association: gene-small molecule perturbation associations by differential expression of gene following small molecule perturbation
Measurement: gene expression by L1000 assay

Increased expression (20):
EGF CNPY3 KLHL21 VAT1 CIAO3 GPER1 MVP STAP2 CRYZ SRC SQOR PLSCR1 PLS1 GNAI1 MAMLD1 RPRD1A KLHL9 UGT2B28 FOS CDPF1

Decreased expression (27):
SLC7A5 MAPK13 HSD17B11 LDHD DNM1L MRPS2 KDM3A C2CD5 PSRC1 SPAG4 NCK1 HLA-DMA CCNB2 FGFR4 CLTB ZNF586 UBE3C PPP2R3C ZMIZ1 PLEKHJ1 LSM6 FHL2 TARBP1 DDIT4 IARS2
DSG2 TLR4
